GRIN2A
Homo sapiens, Harmonizome dataset LINCS L1000 CMAP CRISPR Knockout Consensus Signatures

glutamate receptor, ionotropic, N-methyl D-aspartate 2A. This gene encodes a member of the glutamate-gated ion channel protein family. The encoded protein is an N-methyl-D-aspartate (NMDA) receptor subunit. NMDA receptors are both ligand-gated and voltage-dependent, and are involved in long-term potentiation, an activity-dependent increase in the efficiency of synaptic transmission thought to underlie certain kinds of memory and learning. These receptors are permeable to calcium ions, and activation results in a calcium influx into post-synaptic cells, which results in the activation of several signaling cascades. Disruption of this gene is associated with focal epilepsy and speech disorder with or without mental retardation. Alternative splicing results in multiple transcript variants. [provided by RefSeq, May 2014] (NCBI Entrez Gene Database, 2903)

Link: https://ncbi.nlm.nih.gov/gene/2903
Set type: gene perturbation
Association: gene-gene associations by differential expression of gene A following perturbation of gene B
Measurement: gene expression by L1000 assay

Increased expression (249):
MGP, FABP4, AKAP12, MTUS1, PROM1, SFRP1, DKK1, MT1X, CD93, MAGEA3, C3, AZGP1, ARHGAP29, MT1E, RARRES1, SGK1, LMO2, SRPX, MFAP5, IGFBP2, MT2A, PTGS2, CD200, SYNM, FHL1,
COL15A1, MT1H, DNAJA3, TFF1, ALDH1A1, LAMA4, ALDH1A3, CDH5, RGCC, RGS5, MT1HL1, FGFR1, PFKFB3, MT1G, TNFSF10, SRGN, CXCL12, IRS2, ADH1B, DLK1, NT5E, PALMD, CDH2, C7, HSPA1A,
CAV2, NID1, GIMAP4, NRN1, CNN1, CD36, MGLL, GOLGA8A, CFD, FZD6, AQP1, MS4A4A, SORBS1, VWF, CEBPA, TFAP2C, FILIP1L, ACTG2, APOD, PLK1, ALCAM, OGN, TNFAIP3, DOCK9, IQCK,
CCL19, LSM5, IGF1, MYH11, SERPINA3, MAOB, RASSF2, ANXA1, EFNA1, MVP, TMEM204, MYOF, MAGEA12, RELN, GIMAP6, LY75, MT1F, RAPGEF5, DMD, AOC3, CYP4B1, NOTCH2NLA, TLR4, ANO1, ADIRF,
ACSL1, AKR1B10, RUFY2, ADIPOQ, IFI27, HSPB1, ABLIM1, NPIPB3, ADGRG6, DHRS3, ABCA8, LGALS3BP, LGALS13, KLK10, CDKN1A, IER5, COX7A1, ADGRL4, LYVE1, PIK3C2B, SLC12A2, MAB21L1, TNS1, ZEB1, DEFB1,
RABEP2, EGR3, LIMCH1, OXTR, LDLRAD4, KLF4, SPARC, ZNF185, NFIB, LAMA2, FGF13, HAND2-AS1, ELOVL5, RECK, TMSB15A, CLEC2B, TUBA1A, PRAME, GALNT6, PTGIS, EGR2, IGSF3, SPARCL1, TUBB6, UGT2B28,
MPDZ, FXYD5, DES, EMCN, TPPP3, UBAP2, STK10, SOBP, MX2, ADGRF5, ITIH5, CHSY1, RFTN1, AOX1, PAPSS2, CD53, CLU, DDB2, TM4SF4, PLSCR4, HECA, GABRP, PTK2, NCALD, GAB2,
AHNAK2, RRAGD, TUFM, INSR, SERPINB9, TPM2, MEOX2, PBX1, TRIM22, ITGA5, NIBAN1, COL14A1, MID1, GYPC, TMCC1, BTBD3, DLG5, LYZ, PDE4B, DCN, GCNT3, PTGER4, ENPEP, LIMS1, SLC31A2,
ARHGEF40, MMRN2, VIM, GREM1, MCAM, GPRC5B, LAMP3, ZBTB20, CHRDL1, PIP, CSTA, SGCE, ARMCX1, APOLD1, IL6ST, NBEA, PDCD4, MACF1, GOLGA8H, DGLUCY, BIRC3, FRY, SOX11, ARID4B, CLDN5,
THBD, CD55, IFI6, AADAC, PLCL1, XIC, KCNMB1, CXCL6, ELK3, VCAN, MYLK, WWTR1, GOLM1, MMRN1, MX1, GATM, ADAMTS9, HBB, SEPHS2, BEX4, AREG, TBC1D8, GSDMB, CFH

Decreased expression (247):
EIF1AY, CD9, MAP7, WASHC4, ARPP19, CTSZ, ITGAE, FST, KDM5D, SMYD3, SIRT3, CLC, PPM1H, ARHGAP22, SERPINI1, NVL, TIMM22, PPBP, DCK, SLC14A1, ANGPT1, EPHA4, LRRC15, PKM, CA12,
CNPY3, HTRA1, GALNT3, SUMO3, CD177, NFE2, FGFR3, SLC7A5, GGH, RPS4Y1, GALNT1, THY1, HBD, NPTN, RPA3, TMEM126B, BPI, KRT19, AOC1, ENC1, TPSAB1, NFATC3, STK26, NELL2, GLO1,
IFITM1, TMEM158, PPP3CA, PDCD10, CEACAM8, RXYLT1, CHKB, QDPR, PAPSS1, NOTCH1, LIN7A, RAB6A, GPR88, SLC2A3, H2AZ2, HMGB1, OSBPL8, CPB1, CD8A, HP, DBF4, TMEM14A, PGAM1, MAD2L1, PRKCB,
AURKA, MICAL2, H1-2, IPO13, DEFA4, PAK1IP1, CRLF1, ENPP4, ELN, CACNA1A, NEFH, LSP1, HAS2, CD320, FCER1A, GNLY, MBOAT7, RCHY1, CALB1, IDO1, POLB, PSPH, FKBP11, EEF1E1, RLIG1,
PAK1, SATB2, RXRA, BPGM, SELENOP, P4HA1, PTPN22, TPM4, FZD5, SC5D, VEGFA, TMEM38B, NBL1, UBE2E1, PPAT, FAM162A, TNNT1, PGGHG, SPOCK2, SKIC2, TTC38, SFN, S100A2, KCNAB2, PIAS2,
DDX3Y, CALY, BCAT2, GOLIM4, CAPRIN1, CORO1C, EIF4E, GFAP, TNFAIP6, MMP8, SLCO4A1, ENO2, PTK2B, AQP3, UBE2N, CCND2, BRINP1, ATP2A3, ANO3, GLOD4, ARPC5, PLPP3, TATDN2, COCH, SERPINE2,
SPINT2, KRAS, LSM2, LEFTY1, CKAP4, C1GALT1, CIT, VCAM1, SSX2IP, CEMIP, GRSF1, HBQ1, PTMS, E2F2, C11orf58, KRT6A, AP3S1, PRKAR1B, COMP, SCO2, SLC2A1, GARS1, TDP2, APOBEC3B, RBX1,
CYCS, SCN3A, CA11, SSBP2, ANKRD49, NPY, NRXN2, SEPTIN11, PECR, EPX, GMFB, ABCE1, FOS, CELP, COMMD8, DEAF1, YME1L1, SLC5A6, PF4, MIOS, EVI2A, NAMPT, RNF43, CYP1B1, RABIF,
RNF5, GFI1B, GCA, KIAA0513, NFIC, NKX2-2, FKBP8, POLR2L, PCSK1, MEA1, CDA, SHISAL1, TAX1BP3, SH3GL2, PADI4, PKP1, MRPL42, XPO7, HNMT, SDHAF3, PENK, USP9Y, PUS7L, YEATS4, ARPP21,
SGCB, SRC, CTSK, TXNDC9, MAST3, RBM34, NPR3, CNN2, AMDHD2, PREB, CHAC1, ATP5MF, CCNA2, LTBP1, HDAC2, GCHFR, KCNMA1, CXCL3, FERMT1, AMD1, SRSF3, PARM1
